Genes Up-Regulated In Pvalb/Th-expressing Interneurons Of zQ175DN Vs WT PMID32681824
Homo sapiens, Enrichr library HDSigDB Human 2021

Study: PMID:32681824
Set type: gene signatures collected for Huntington's disease research
Resource: https://www.hdinhd.org/

Genes (153):
KSR2 ERC2 PHC2 SHANK2 VSNL1 KLF12 MAGI2 AFF4 APBA1 MEIS2 KCNMB2 MCTP1 GRIK4 SGCE DOCK10 SNX24 DGKI CACNG2 TENM3 SPOP SRGAP3 PCDH9 MT-ND4 NR3C2 FARP1
MT-ATP6 NRXN2 FAM135B NOL4L CAMTA1 PTPRN2 IQSEC2 MEGF11 LRRC4C THRA NRG1 PLCL1 MT-ND1 KCNAB1 CNTNAP5 PBX1 JAKMIP1 OLFM2 MGLL CACNA1C GABBR2 DSCAM IL1RAPL1 SLC35F1 KIAA1217
TLN2 SPTAN1 CACNA2D3 PACSIN1 DGKG NKAIN3 PCED1B NKAIN2 PBX3 NMNAT2 RALGPS1 RIMS1 DNAAF9 RBFOX1 NTM DSCAML1 FRY KCND2 KCNIP4 MYRIP PDE4DIP SYNE1 MAST4 RARB MT-CYB
EGFEM1P WWOX TBC1D5 CDH20 OSBPL6 KCNIP1 GRID2 DYNC1I1 MSRA CDH4 PTPRD LINGO2 OSBPL10 ELMO1 CAMK2A ZNF827 SNX29P2 CAMK2G MTUS2 DZANK1 CSMD1 FBXL20 CUX2 SERTAD2 CHSY3
PHACTR1 MT-CO3 RASGEF1B PARD3 RERE ITFG1 TSPAN9 SNX29 ATP1A3 MACROD1 KCNQ3 MT-CO2 KCNH1 RYR3 LRP1B FRMD4B SGMS1 SRGAP2 HIPK2 SPHKAP CDH18 GPC5 MYT1L SHANK3 IQSEC1
AGAP1 GRM7 ASTN1 MT-CO1 LRRTM4 PCDH7 DNMT3A ROBO2 GNAL ESRRG ASIC2 ATP5F1A ARL15 CNKSR2 WNK2 ANK3 NLGN1 EPHA6 EFNA5 EPB41L3 LRRC7 RYR2 CACNA2D1 RBFOX3 TTC7B
GABRA2 CTNNA2 SLC24A2
